Alogliptin
Homo sapiens, Enrichr library LINCS L1000 Chem Pert Consensus Sigs

Set type: genes differentially expressed after treatment with a drug or compound
Resource: https://maayanlab.cloud/sigcom-lincs/#/Download

Up-regulated or higher (243):
SAMD4A COL2A1 KLK6 FABP7 ST3GAL5 PRDX3 PRMT3 CDKN3 CGRRF1 SHROOM2 FOXC1 ELOVL2 FAM216A PPP2R3C DERA EFEMP1 PNMA8A NXT2 S100A9 SCGB1A1 HSD17B2 SUB1 MYBL1 GSTA4 SLC16A4
SCGB1D2 CKAP2 CCDC91 VAMP5 NREP PPBP DNAJB9 HIGD1A ASF1A TSPAN6 HAL MRPS28 CCR2 TMEM33 TYRP1 NSL1 ID4 CDKN1B S100P PSMD10 ADO COG5 TSNAX SMYD2 CRIPT
FGB ORC5 MRTFB PSMA4 KRT10 CXCL14 ACADM ANKRD46 PLS3 DCPH1 RPL26L1 ASNSD1 POSTN CREM PRKX TXNDC9 WIF1 MPO PEX3 POLE2 ATP6V1D UBE2E1 COMT BGN IL33R
BAALC RPRD1A CCL2 ZYX CXCL12 FRZB PLK1 GEMIN2 LBP GCH1 CD200 IFNG UST COPS4 LACTB2 ALOX5 CEP68 MAGEA6 CYB5A GPN3 GMNN DYNLT1 FIS1 NEDD9 STK38L
SPA17 BTG3 FGG PLPPR1 PWP1 ASCL1 GCA IFIT1 MBIP MMP16 TRMT61B SPINK5 DCK SSX1 SSBP2 ANGPT1 S100A7 GMFB ACTR6 FABP5 EMP2 MYL12A ERAP2 ARHGEF3 CHP1
SNX10 TMEM45A HILPDA MYL12B SKP1 PCSK1N TMEM267 RBX1 PLCB1 PTGS2 MXRA5 FNTA LMO4 S100B CD59 CXCL13 SLC35A5 HPF1 CD48 HOXA10 FBXO5 SCEL VAPA EAPP UBE2N
PRKD3 SDHAF3 EGR3 SERPINB9 TRAPPC13 CETN3 KLF10 HOPX MARCKSL1 BZW1 SELL MSMO1 ZNF277 ACSL4 COMMD8 NDUFV2 ZCCHC10 GOLT1B ID1 COMMD10 ARMCX2 RGCC SCRG1 PSMC6 MOB4
DLL3 KRT17 PRELID3B SOSTDC1 INHBB CLIC3 RAI14 BMP7 GGH OXTR NES MAGEA12 E2F5 TNC MGP CASP3 BBS10 CAPZA2 PBK RNF13 BIRC5 MAPK9 ADK SAR1B GTF2E1
HMMR ARC SPRR1B MRPS33 QPCT CRBN TTC33 TMEM100 UBE2S TRAPPC4 ACTA2 UBA3 GIN1 FAM3C SMCHD1 CYTL1 PDHX DMAC2L PHTF2 TMEM106B PIK3C2B SNRK PEX2 SCGB2A2 SDC2
AGA RAN IL1R2 NEK2 KCNJ16 CFH CRELD2 SASH1 TFPI SNAP25 CHMP2B CLTB SPTSSA MAGEA3 MAGEA1 ECI2 PI3 FBXO3

Down-regulated or lower (240):
MGLL, BIK, RARRES1, NR2F1, ZFP36L1, PLEKHB1, TXNIP, EPB41L4B, AKR7A3, COL6A2, SRPX, DCBLD2, HCK, ALDH3A2, PBLD, SLC43A3, FOSB, DHRS2, ATP1A1, CRISP3, ZNF91, TOB1, KLF6, LCP1, HDAC6,
TMEM63A, PARP6, SS18, THY1, PPP4R3A, SRSF1, GOLGA8A, PILRB, KLF5, ITPR3, CFD, GSN, EFNB2, PNMA2, CDH17, CYBB, SLC39A8, TP53, CEP170B, PTPRK, AHCYL1, KRT8, TFF1, NSDHL, CTBP2,
SERPINE2, EIF5A, MPP1, CDCP1, ENO2, HLA-DQA1, AKR7A2, PRSS21, MECP2, RRBP1, REEP1, KRT18, EPCAM, CHST15, ITGA7, GSR, ZDHHC11, BASP1, GNA11, NADK, GLG1, TXN, SEMA3C, DEPTOR, F3,
TNFAIP3, CRIP1, CHST1, NR1I2, BAG3, TLN2, CD9, SFRP4, AKAP1, UQCRH, BZW2, PQBP1, IGHMBP2, GPI, HBB, NPIPA1, P4HB, A2M, IGFBP2, RGS4, EPPK1, CSRP1, EZR, PDIA5, EIF2S3,
RPS6KB1, SLC35A3, PIP, MKNK2, ERBB4, CAPG, ABCC3, SLC6A8, GNAQ, SDS, UNC13B, COCH, AP3D1, CTTN, CDK5RAP3, MLXIP, NOTCH2, ARL2BP, SLC36A1, SLC25A37, ARGLU1, CPSF1, AHNAK2, SERPINH1, CDR2L,
ITSN1, FBP1, FILIP1L, MAN2A1, TBC1D8, PDXDC1, HACD3, UBR4, METRN, VEGFA, L1CAM, TARBP1, NOTCH2NLA, LAS1L, DHDDS, EPHX1, CDS1, PDE4DIP, EXPH5, OXSR1, OSMR, OGT, OSBPL10, MLPH, KYNU,
PRPF4, CA2, PLAAT3, DIPK1A, SPEN, SLC7A5, TBL1X, AXL, CES2, S100A10, AMIGO2, MARCKS, ANO1, PFKFB3, PLK2, ADCY9, UBE2G2, REG1A, MAP4K4, TENT5A, ARHGEF4, RTN3, FADS3, IRS2, XK,
TNFAIP2, GRK5, MAN1C1, PDE2A, NMU, PSAP, ITPRID2, STIP1, CAVIN1, VDAC1, TNFRSF10B, CHN2, NBPF10, GAS6, TSPAN4, HMOX1, SLC67A1, CCNL2, FLNA, ABCA1, RASA4, PLAU, SPTBN1, PDPK1, OLFM4,
IQGAP1, MAST2, ACD, APOC1, APOD, ECHDC2, LSM5, SLC7A11, DDX42, FTH1, IRAK1, ABCC5, CD36, GSDME, RREB1, DAAM2, ABCA8, PMM2, DGAT1, CES3, ARHGAP32, YBX3, PMP22, AGR2, NR4A2,
PGD, PLCB3, MEIS2, CD40, PPP3CA, NID1, PLAAT4, DVL1, FAM50A, NBL1, SULT1A1, PHACTR4, BSPRY, INSR, ACTN1
